Gene set: BC-12-VG35_0.1uM
Species: Homo sapiens
Database: Harmonizome dataset NIBR DRUG-seq U2OS MoA Box Gene Expression Profiles
Description: Dose=0.1uM, N-{3-[6-(3,6-Dihydro-2H-pyran-4-yl)-7H-pyrrolo[2,3-d]pyrimidin-4-yl]-5-fluoro-2-methyl-phenyl}-2-fluoro-4-(1-hydroxy-1-methyl-ethyl)-benzamide, reversible BTK inhibitor targeting BTK (Novartis, 71230655)
Link: https://pubchem.ncbi.nlm.nih.gov/compound/71230655
Set type: drug perturbation
Association: gene-drug perturbation associations by differential expression of gene following drug perturbation
Measurement: gene expression by RNA-seq

Increased expression (11):
RUVBL2, MYL6, LGALS3BP, RPS15A, RPS3, RPL11, RPL35, KIF19, NOP56, C19orf33, PRDX2

Decreased expression (2):
- ZDHHC16 (zDHHC palmitoyltransferase 16)
- MSX1 (msh homeobox 1)
